Organism: Homo sapiens
Source: Harmonizome dataset LINCS L1000 CMAP Chemical Perturbation Consensus Signatures
Set type: small molecule perturbation
Association: gene-small molecule associations by differential expression of gene following small molecule perturbation
Measurement: gene expression by L1000 assay

Increased expression (257):
HMGB1, HMBS, GDF15, GCLC, MDH2, H2AX, ASMTL, IL2RB, NUP133, CSF3R, LDHB, MAN2A2, IFNA10, ZFP64, MNDA, SIRAL2, GPR6, CDC16, PRF1, KCNB1, VPS11, ZC3H4, GATA2, RABGGTA, DNAAF5,
ARHGAP1, GALE, SPTA1, CPSF1, AP3B2, DUSP4, RRP1B, SQOR, RERGL, GNLY, LINC00339, KANK1, CHST12, RCL1, VAV3, GNAZ, EPHA2, ZNF34, REEP2, REXO2, MCM7, IFNB1, OSBPL10, SLC4A1, INCENP,
SSH3, TFDP1, BCL11A, GMPR2, CD244, RFPL2, ACSL6, KLRD1, TSPOAP1, MACROH2A1, P4HA2, IRF6, PTDSS2, LRRC14, FARP1, CDK8, KLHL21, EPB42, GRM5, HINFP, BCL7B, C5AR1, POLR2L, CFAP69, HSD17B12,
ABCB6, S100A11, NUP155, TBL1X, SERPINE2, RIC8A, PRSS23, LRRC47, RPA1, MAGED1, INTS6, POLR1D, CAPN1, MCM3, TRAPPC9, GM2A, MYO10, PLN, METTL2B, NSMAF, PRUNE1, ARIH2, RECQL4, FBXO42, GP1BA,
MFHAS1, SLC25A6, MALT1, ZNF337, ZNF74, ZNF710, NPTN, VCAN, PTGDR, TULP3, NOL9, DPP6, RELN, CDK13, KCNAB2, LYN, ATG2A, ZNF629, AKR1B1, AHSP, ALPG, RPS28, PDE4A, WDR73, TKTL1,
TRIM58, BARX1, CCL4, ZBTB44, ALDH3A2, DHX57, FOXJ2, KLF1, EVC, PYCR1, CELF1, RPP38, ST8SIA3, IFIT2, STIMATE, DMTN, KCNE4, SPDEF, MDM2, GRK3, INPP5D, ST7, PIK3CD, BECN1, WIPI2,
CCDC30, DPAGT1, TBX21, RNF123, SYN3, DRAP1, FCN1, CILP, CD14, ARHGEF12, MTF2, PSMA4, UBOX5, GNB5, LBR, TRANK1, TMCC2, TRIM66, P2RX1, SKP2, RORA, KIAA0930, ITGAX, MMP1, IFFO1,
PAX8, ADPGK, ATP5MG, DNAJC11, KHNYN, KCNJ16, CDK2AP1, ANKRD10, ATF7IP, RAG1, TESMIN, CTBP2, GGA1, HDLBP, SEMA3F, EPOR, PRDM1, ZNF16, HBD, GTF2IRD1, FOCAD, CCDC81, IKZF3, INTS11, ZNF257,
EIF3H, N4BP2L2, RASGRP1, UBE4A, VRK1, CABYR, ZBED1, GFI1B, DNAH7, ABCC5, CX3CR1, PGAP2, KCNJ15, CDH7, RSAD2, CLDN10, PUDP, CSNK2A2, COPZ1, TAF4, EREG, C11orf21, MYCBP2, CARS2, STK24,
ABCC4, FAM117A, SIK3, RBM38, RFPL3, LPIN2, NCAPD3, RRAGA, POMZP3, DCAF4, CHIA, RNPEP, FAM149A, ZNF623, REC8, SLITRK2, FZD4, NOTCH4, TUBGCP3, PUM3, C2CD2, DPM3, GSS, RABL3, AMBRA1,
TCP10L, EI24, RGSL1, DYNLL1, ISL1, EFHC2, PKD1P1

Decreased expression (232):
TNFAIP1, STX2, MBTPS1, IL17RC, ENPP2, ARID4B, TNFRSF4, AVPR1A, FEZ2, SLC26A2, PRPS1, LMO1, ICAM1, ARHGEF3, CFDP1, CHST3, PMVK, PAGE1, ZNF614, F8, CLIC2, SEM1, MPDZ, UBE3B, TM2D3,
WDR7, NCALD, CYB5R2, PLXNA3, ARMCX3, ICAM3, DDAH2, VCPKMT, STAG1, NVL, FLVCR2, ABCA6, TLR6, PAPSS2, POGK, TESK1, FBP1, TOX, BACE2, GDPD2, IL6ST, LPO, TAB2, BCL6, HOXA7,
CRYGC, GLP2R, HERC2P3, NDFIP1, SREBF1, PCDHA9, PTPN21, WLS, ISCU, CHD9, PDS5A, IL10, ACADS, SOX5, GOSR2, SLC7A2, ATF6, TH, LPAR2, ZNF573, RORB, ERAP1, DAP, ADAM15, PRMT7,
C1QL1, PAPPA, TRAF1, ERC2, SAMD4B, PTPN2, SDF2, RAB35, PIP4K2B, SRGN, SLC10A3, AMH, ADH1C, FRYL, FGF18, BTNL3, UBE2D3, GSTA1, LIG3, SLC6A7, FARS2, WDCP, LY96, NREP, RBM34,
P2RX4, ANKRD40CL, SLC33A1, NAT2, CX3CL1, RAB21, DST, PSMD10, MELTF, CCDC93, ADK, HAPLN1, NAALAD2, H2AZ2, RPLP0, FERMT2, DPYSL2, ZNF428, NDRG2, ZDHHC17, HNRNPH3, RPS23, NPPC, SLC39A8, TSPAN3,
TRAF4, PRR4, PCDHB11, ATP6V0A4, RARA, PMCH, CRTC1, TAF6L, CCDC68, DMXL1, SDHAF1, SIVA1, SSTR2, HMGCS2, MAN2A1, SLC25A24, IRAK4, COL2A1, PEX2, PRG4, LAPTM4A, CCDC181, ARID5B, TOR1AIP1, SSBP2,
SLC4A1AP, EMC6, BEGAIN, MDFIC, EMD, MAP2K6, CCDC134, SOCS1, TBC1D19, ALDH6A1, ABCA8, ETV1, DOCK10, HSD11B2, CTSC, GPD1, LMBRD1, ITPRID2, CHGB, SERINC1, IL21R, ZEB1, SHANK1, SLC13A2, NGF,
LAGE3, SULT2A1, SEC61A1, ICOSLG, NEUROD1, UFC1, DHTKD1, CHI3L2, SPAG7, EMP2, MYH13, MCPH1, YTHDC2, PTPRZ1, PACS2, ELOVL4, KDELR3, SLC17A5, RANBP2, FAM3A, DERL2, BTNL8, STAT3, ADAM12, MCUR1,
GPR173, PSMD7, DOC2B, RPS15, BEX1, CYP26B1, GADD45G, TAF7L, MAGEA1, DNAJC7, MATR3, B4GAT1, ITFG1, FANCE, ATP6AP1, HSPBAP1, CNBP, RPL6, PPIP5K2, BRSK2, NPR3, C1QA, UTP18, CALML3, DNASE1L2,
PPP2R5A, IGFLR1, CST6, SLC25A21, ZIC1, APOA4, ITPKB

Set: BRD-K60799989
